# CPC014 HA1E 6H-stk397047-10.0

Organism: Homo sapiens
Source: Enrichr library LINCS L1000 Chem Pert
Set type: genes differentially expressed after treatment with a drug or compound
Resource: https://clue.io/

Up-regulated or higher (90):
AAK1, ABCC6, ADRA1A, AFF1, AGL, ANAPC13, AP2S1, APOE, ARL6IP1, ATXN2L, AURKA, BSPRY, C11orf71, C3, C5, CALM1, CBLL1, CCR9, CD164, CDC14A, CMAS, COPZ2, CPNE6, CRYGB, CRYGC,
CXCL2, DICER1, DNAJC6, DNMT1, DNTTIP2, DUSP6, ECD, EFCAB11, EIF1AX, ENTREP3, EPAS1, EPB41L1, EPHA3, FAIM, FBXL12, FBXO9, FOXC2, GABBR2, GPR107, GRIK1, HAUS7, HEMK1, HNF4G, HUNK, HUS1,
ICAM3, IL17RC, IL22RA1, IPO9, ITCH, KIF18B, KXD1, LAMB1, LETM1, MICALL1, MPZL1, NFIB, NPHP4, NPTN, NPTX1, NR3C1, NREP, NUCB1, PRCP, PTGDR, PTK2B, PTMA, RASA1, RFC2, RGS9,
RPL12, SFRP1, SLC19A4P, SLC27A3, SMYD3, TAF4, TBC1D1, TM9SF3, TMCO1, TMEM97, UBE2C, UBQLN2, UCP3, URI1, WASHC3

Down-regulated or lower (32):
- ABCG1 (ATP binding cassette subfamily G member 1)
- ACO2 (aconitase 2)
- ACOX1 (acyl-CoA oxidase 1)
- AEN (apoptosis enhancing nuclease)
- ANGPT2 (angiopoietin 2)
- ARID3B (AT-rich interaction domain 3B)
- ASGR2 (asialoglycoprotein receptor 2)
- ATF7IP (activating transcription factor 7 interacting protein)
- ATXN2L (ataxin 2 like)
- BABAM2 (BRISC and BRCA1 A complex member 2)
- CPS1-IT1 (CPS1 intronic transcript 1)
- CUL4B (cullin 4B)
- DBR1 (debranching RNA lariats 1)
- DHRS12 (dehydrogenase/reductase 12)
- DHX29 (DExH-box helicase 29)
- EIF4EBP1 (eukaryotic translation initiation factor 4E binding protein 1)
- EVA1B (eva-1 homolog B)
- EYA2 (EYA transcriptional coactivator and phosphatase 2)
- GAR1 (GAR1 ribonucleoprotein)
- GATA3 (GATA binding protein 3)
- HADHB (hydroxyacyl-CoA dehydrogenase trifunctional multienzyme complex subunit beta)
- HPCAL4 (hippocalcin like 4)
- HTR5A (5-hydroxytryptamine receptor 5A)
- IPO13 (importin 13)
- ITPR2 (inositol 1,4,5-trisphosphate receptor type 2)
- LDB3 (LIM domain binding 3)
- RAP1GAP (RAP1 GTPase activating protein)
- REX1BD (required for excision 1-B domain containing)
- RNH1 (ribonuclease/angiogenin inhibitor 1)
- SMNDC1 (survival motor neuron domain containing 1)
- TNFRSF4 (TNF receptor superfamily member 4)
- ZSCAN32 (zinc finger and SCAN domain containing 32)
